# LJP009 A375 24H-PF-3758309-0.12

Organism: Homo sapiens
Source: Enrichr library LINCS L1000 Chem Pert
Set type: genes differentially expressed after treatment with a drug or compound
Resource: https://clue.io/

Up-regulated or higher (55):
- H2BC12 (H2B clustered histone 12)
- TPD52 (tumor protein D52)
- H2BC5 (H2B clustered histone 5)
- KRT8 (keratin 8)
- H1-2 (H1.2 linker histone, cluster member)
- H3C10 (H3 clustered histone 10)
- FHL2 (four and a half LIM domains 2)
- PDCD4 (programmed cell death 4)
- GSN (gelsolin)
- GALC (galactosylceramidase)
- CLCN3 (Cl-/H+ antiporter 3)
- MYO6 (myosin VI)
- HTATIP2 (HIV-1 Tat interactive protein 2)
- TGM2 (transglutaminase 2)
- DDX17 (DEAD-box helicase 17)
- MXI1 (MAX interactor 1, dimerization protein)
- ABCG2 (ATP binding cassette subfamily G member 2 (JR blood group))
- H2BC12L (H2B clustered histone 12 like)
- MGLL (monoglyceride lipase)
- DDB2 (damage specific DNA binding protein 2)
- CD81 (CD81 molecule)
- YBX3 (Y-box binding protein 3)
- SESN1 (sestrin 1)
- TGFBR3 (transforming growth factor beta receptor 3)
- H2BC7 (H2B clustered histone 7)
- DUSP6 (dual specificity phosphatase 6)
- EFNB2 (ephrin B2)
- WDTC1 (WD and tetratricopeptide repeats 1)
- EML3 (EMAP like 3)
- H2AC6 (H2A clustered histone 6)
- MAOB (monoamine oxidase B)
- TP53 (tumor protein p53)
- TMSB15A (thymosin beta 15A)
- PEG10 (paternally expressed 10)
- PTGS1 (prostaglandin-endoperoxide synthase 1)
- TUBB2A (tubulin beta 2A class IIa)
- ZMAT3 (zinc finger matrin-type 3)
- AREG (amphiregulin)
- SERPINB1 (serpin family B member 1)
- PID1 (phosphotyrosine interaction domain containing 1)
- SERPINB9 (serpin family B member 9)
- IGFBP2 (insulin like growth factor binding protein 2)
- FABP4 (fatty acid binding protein 4)
- SLC16A6 (solute carrier family 16 member 6)
- MSRB2 (methionine sulfoxide reductase B2)
- H2BC9 (H2B clustered histone 9)
- CDKN1A (cyclin dependent kinase inhibitor 1A)
- RGS2 (regulator of G protein signaling 2)
- PCK1 (phosphoenolpyruvate carboxykinase 1)
- LRP10 (LDL receptor related protein 10)
- APLP2 (amyloid beta precursor like protein 2)
- H2BC6 (H2B clustered histone 6)
- IDS (iduronate 2-sulfatase)
- H4C8 (H4 clustered histone 8)
- CCNG2 (cyclin G2)

Down-regulated or lower (55):
RGS1, LTF, MCM5, S100A8, CCL19, SORL1, LBR, PCCB, H4C3, CXCL12, LMO4, PSD3, GUCY1A1, HLA-DQB1, EXOSC4, CYTIP, GINS1, KRT17, SNHG32, VCAN, S100A2, GCH1, RCC1, DDIT4, ELANE,
DPT, LTB, MEX3D, TOP2A, MLLT11, ENPP2, CRTAP, PCNA, SHB, DMAC2L, OLFML2B, CSTA, FST, MNDA, S100P, SFRP1, RGS4, SPARC, MSH6, NREP, S100A9, CTSH, TCN1, POLE2, STMN1,
NIBAN1, SFRP4, PRIM1, VOPP1, VGLL4
